Organism: Homo sapiens
Source: Enrichr library L1000 Kinase and GPCR Perturbations
Set type: genes differentially expressed after knockdown, knockout, mutation or overexpression of the named gene
Resource: https://clue.io/

Up-regulated or higher (300):
AANAT, ABCD2, ACAP2, ACTL7B, ADAM29, ADGB, ADGRE3, AGBL2, AIP, AIRE, ANKRD55, AP4E1, ARHGEF12, ARK2N, ART3, ASAP1-IT1, ASCL2, ATP8B3, ATXN3L, B3GALT4, BMP8B, BRAP, BRDT, BTF3, BTRC,
C14orf93, CACNA1B, CADPS, CAPN10, CAPN11, CASS4, CCDC144A, CCR3, CD101, CD226, CDK5R1, CDKN2A-AS1, CEBPB, CENPO, CFAP74, CHMP6, CHRD, CHRNB3, CNOT4, COQ8B, CORO7, CRYBA1, CSN2, CT62, CTAGE1,
CYLC1, CYLC2, CYTH3, DAPP1, DDR1-DT, DDX4, DELEC1, DHX58, DIMT1, DLGAP1, DLX6, DMC1, DNAI4, DNAJB12, ELOA2, ELOVL6, ERC2-IT1, EYA3, F2RL2, FAM106A, FAM13C, FAM3A, FAU, FCN2, FGD2,
FGF22, FOXD2, FOXE3, FRMD4B, FSHR, FUT5, FZD8, GADD45B, GALE, GCM1, GFM1, GNAT1, GNAT3, GP5, GP6, GPATCH3, GPR135, GPR85, GRK4, GSG1, H3-4, HES2, HIF1AN, HMG20B, HNRNPA3P1,
HSD3B1, IARS2, ID2B, IFIT2, IFNA1, IFNA2, IGHA1, IGHG1, IGHV5-78, IKBKB, IL1RAPL1, INPP1, INVS, IQCH, ITGB3, ITGB5, KCNV2, KIAA1654, KISS1, KRT33A, KRT37, KRTAP1-3, KRTAP2-4, LDHAL6B, LGALS14,
LINC00588, LINC00837, LINC01587, LMF1, LOC100287483, LOC100287590, LOC1720, LOC51145, LOC57399, LOC647070, LPA, LPAL2, LRRC3, MAG, MAGEA8, MAGEB3, MAL, MASP1, MBL1P, MC3R, MC5R, MCF2, MCF2L2, MCPH1, MEGF9,
MGC13053, MLNR, MMP26, MMP27, MOGAT2, MORC1, MROH9, MRPS18A, MRTFA, MTMR10, MVK, MYLK, MYO7A, NABP1, NAGLU, NCF4, NMT1, NOL10, NPAT, NPBWR2, NSUN7, NUDT7, OLAH, OPRL1, OPRM1,
OR10H2, OR11A1, OR7E19P, P2RY6, PAOX, PAPOLB, PAPOLG, PCDHGA11, PCSK6, PCYT1A, PCYT1B, PDC, PDCD1LG2, PDE12, PDHA2, PHF14, PHF8, PIGV, PKD2L2, PLAA, PLD1, PLEKHA4, PMS2P4, PPARA, PPARD,
PPIAL4A, PRO2964, PSG1, PTH, PVR, PXMP2, PYHIN1, RANBP17, RAVER2, RBMS2, RBMXL2, RDH8, REM1, RFPL3S, RIPPLY3, RNF31, RNF32, ROBO4, ROM1, ROS1, RPL13, RPL39L, RPL9, RPS19, RPS29,
RPS2P45, RPS3A, RPS6KA6, SCIN, SCN11A, SCN7A, SEC14L3, SEMA3D, SENP5, SERPINA3, SIGLEC8, SIRT4, SIRT5, SLC25A31, SLC25A42, SLC27A3, SLC2A11, SLC6A5, SLCO2B1, SMIM14, SMIM2, SNCG, SOX1, SOX30, SPATA1,
SPATA31F2P, SPO11, ST3GAL5, STAMBPL1, SVEP1, SYCE1L, TAAR5, TAS2R14, TAS2R16, TASOR, TBC1D2B, TBX1, TCTN1, TEX12, TEX15, THAP9, TIAM1, TMEM121, TMOD2, TNP2, TOMM70, TRAFD1, TRAK2, TRAP1, TRAV8-3,
TRPA1, TRPC1, TRPC3, TRPC5, TSBP1, TTC12, TUBG2, UBQLN2, UBQLN3, ULBP1, ULK4, USP29, UTRN, VPS50, VRK3, YIPF4, ZBTB33, ZIC4, ZKSCAN5, ZNF205-AS1, ZNF3, ZNF446, ZNF471, ZNF764, ZXDB

Down-regulated or lower (300):
GNRH2, FGF23, TCP10L3, PRDM11, SLC9A2, ANP32A, NFKB2, CPLANE2, HNRNPU, GABRB2, TIMM9, WDR74, CHRNA4, FAM66D, BMP3, HEYL, C3orf36, SNX27, SACK1E, PHF2, VPS45, SLC13A2, KCNG1, HNRNPH1, DGCR5,
IPO5, FNDC8, NOS1, PUM2, G3BP1, MYEF2, RPL19, LIM2, CCKAR, CACNB4, PHF1, EPHA5, MUTYH, REXO4, RUNX2, HNF4A, MUC3B, FAM193B, PCDH1, H2AC15, NEUROD2, OR2H2, TACR3, ELP6, C1orf35,
NAA11, ANKH, KIF20A, KDM7A, RHO, CCR8, KIR3DX1, ADCY1, CRYGA, NSD1, ETF1, MUC3A, SPIN2A, OPRK1, AFF3, NCAPH2, WRNIP1, COG4, CEP162, FAM114A2, RPL10, KRT19P2, TEX13B, AP3B1, SCAND2P,
ZC3H11A, KXD1, ITPK1, RSPH6A, OTOF, OR52A1, LOC100130331, CLDN14, GLRA1, ZNF197, SURF1, PCDHA5, NACA, AMELY, CHAF1A, SPRED2, TRMT61A, IFNA10, CRYBB3, BMP6, MIR600HG, CDC42BPA, ZBTB40, TUBB7P, GTPBP3,
WNT8B, KSR1, PRDM16, ZBTB17, ABCF2, PAPPA2, OR12D3, ZNF154, MRPL20, ADAM12, CDC20, H2BC15, EXOSC10, FOSL1, GPATCH4, PFDN6, FOXN3, KRT32, CALU, POM121, THPO, HOXB8, H4C4, DTNB, SEMA6C,
GPR32, ZNF484, OPRD1, RPS10, BCL7B, SLC49A3, ZNF335, RGR, SHPK, F2RL3, GHRHR, NEUROD4, ADCYAP1R1, GON4L, ODAD2, PRLH, GRIN2B, KCNQ4, ZBTB7A, VWA7, FRMD8, DLGAP2, GRB10, TNR, FHL2,
B3GNT3, MATN1, RFC1, MS4A5, UBE2K, LOC100131825, PPP6R2, FOXC2, GJC2, TBC1D30, HTR1D, SCN2B, ECE2, OTUD7B, TFDP3, C22orf31, CHRND, TUB, KCNE2, LINC01963, CHERP, ZKSCAN3, CNGB1, TAF1, LCMT2,
NPY6RP, IFRD2, PSMC3IP, MON2, EEF1G, PRKAB2, CCDC93, UBE3A, TTC39A, DCUN1D2, ADAM30, LZTS1, HAP1, LOC145678, RAI1, PPAN, YY2, EMILIN2, CRTC1, RGS7, CYCS, GSK3A, KCTD15, TUBGCP4, MYF5,
LAMA1, LOC100294145, SPOUT1, PAX3, LOC100130741, TBL1Y, TMSB10, CALCR, GFPT1, TOE1, ALX3, BCL9, UGDH, FGF6, PWAR5, VPS28, GOLGA8G, PCDHB1, SGCD, PCDHA3, NR2F6, TEX13A, PRRG3, SPAG11A, ZFR2,
VIPR2, HCN4, KEAP1, LSM5, RIPOR1, CHRNA6, CBX5, DGCR8, SLC18A3, PSORS1C1, GRIP1, PDX1, ZC3H7B, SLC12A3, TDRD1, RPS14, TLX2, TRAIP, VSX1, GIPR, PVT1, TRMT1, TNFSF11, TACR1, CCDC57,
KCNK10, RRH, LOC100131510, DLGAP4, SLC14A2, PBRM1, LINC01565, RARB, KRT8, FSCN2, AKAP5, CEP43, USP22, RBPJL, CDX4, SLC4A1AP, ADRB3, TCOF1, ADAM20, CUL4A, CEMIP2, RPS18, SSTR5, PKD2L1, PTGER3,
GLI2, RNFT1, CHD5, C22orf46P, OCLM, EFR3B, MAP1S, EMX1, IL33R, ACD, CLOCK, PITX3, LY6G6E, DPF1, TTC4, TIMELESS, SPEN, LOC400084, RGS14, STX4, MIP, RPS15, OCEL1, KCNA4, HEMK1

Gene set: JAK2 knockdown 96h HT29
